CHEK2 KD human GSE54268 sample 695
Homo sapiens, Enrichr library Gene Perturbations from GEO

Study: GSE54268
Set type: genes differentially expressed after knockdown, knockout, mutation or overexpression of the named gene
Resource: http://www.ncbi.nlm.nih.gov/geo/

Up-regulated or higher (179):
ACTG1P4, ADISSP, AFAP1L2, AK6, AKAP12, ALDH1B1, ANP32A, ARHGAP22, ARHGEF35, ARTN, AURKA, AXL, B3GNT5, BAG2, BCAS2, BCAT1, BORA, CCN1, CCN6, CCNC, CCND2, CCNH, CD83, CDC20, CDKN2A,
CEMIP2, CENPL, CEP15, CIBAR1, CKAP2L, CNTNAP2, COL4A1, COMMD2, CSF3, CSTF2, CTNNAL1, CTNNBL1, CYCSP52, CYGB, CYP27B1, DANCR, DKC1, DKK1, DKK3, DLL1, DNTTIP2, DPH3, DPYSL3, DUSP5, ERAP2,
ETS1, EXOSC3, F2RL1, FAT2, FBN2, FEZ1, FGFBP1, FJX1, FKBP11, FLI1, FOXD1, FRMD4A, FST, GADD45A, GJA1, GNA15, GPR87, GSPT2, GSTT1, GTF2H2, HAS3, HES7, HMGA2, HNRNPCL2, HS3ST2,
IFITM3, IGFBP7, IL13RA2, IL1A, IL1B, IL24, KCTD12, KRT14, KRT6A, KRT6C, LIMA1, LOC649330, LPAR1, LPXN, LYAR, MAMDC2, MAOA, MAP3K7CL, MARCHF4, MIR646HG, MMP1, MRPL3, MT1G, MT1X, MTAP,
NECTIN3, NIBAN1, NOP56, NRAS, NUP107, NXN, NXT1, PBDC1, PCSK9, PDP1, PLCH2, POLR3F, POLR3G, PROCR, PROSER2, PRSS3, PSMC6, RAB38, RAI14, RFTN1, RGS2, RIN2, RPS23, RPS7, RTTN,
SACK1D, SACS, SERPINB2, SH2B3, SLC1A3, SLC25A13, SLC26A2, SLC2A6, SLC31A2, SLC35E3, SLC35G2, SLFN11, SNAI2, SNCA, SNORD12C, SNORD17, SNORD36A, SNORD56, SNORD57, SNORD80, SNORD96A, SNORD96B, SNRPB2, SNX5, SOCS2,
SOX7, SPARC, SRPX, STMN3, SUSD2, SYK, TCEAL9, TFPI2, THBS1, THY1, TIPIN, TMEM156, TNFRSF6B, TPM3P9, TPST1, TPX2, TRAM2, TRIP13, TRMT6, TRNP1, TSPAN5, TUBB6, UAP1, VRK2, WNT7A,
XRN2, ZBED2, ZBTB2, ZNF593

Down-regulated or lower (421):
E2F2 HMGCS2 CD70 TNFAIP2 ACSL1 MAFB SLC25A37 SMIM14 GNE YPEL3 TCTN1 FBXO32 TMEM132A DPP7 LPL MGP FAM234A PADI4 TBL1X SEMA3C HSD17B2 SMIM19 SEMA6A PCBD1 TRIM2
CXCL8 KLHL24 LXN PYGB PLCXD3 MBOAT7 RNA18S5 CLCF1 PLAAT3 KRT80 HBP1 MXD4 HTATIP2 TNFRSF11B NDRG1 WNT5A PLAC8 CHCHD10 S100P RHBDF1 SCOC IRF2BPL SH3GLB2 CEACAM6 ADGRF1
NPEPL1 NOL3 HES4 DDIT4L COBL RAB26 NCOA7 SERPINE2 SPTSSA C5orf46 BAMBI KRT24 TMEM106B CHD9 DNAL4 MGMT ABCC3 PAPPA TMT1A SLC44A3 SPACA6 PDK4 S100A4 ELF3 DENND11
MANSC1 TMEM219 TMC4 YPEL5 MFSD1 NR4A2 SLPI SLITRK6 CD99 SLC38A2 ZNF83 GATA3 PINK1 TXNIP MARCKSL1 GPNMB CRACDL PI3 LRP3 CTSD PTMS PCSK5 BCL6 MAP1LC3B CLIC3
ETFB KRTCAP3 MALL NHERF1 CLDN8 SLC16A5 H2AC20 PLOD1 GLMP ASS1 RNASET2 BGN CSGALNACT1 ABCB6 SH3PXD2B HOXA9 CNFN CEMIP PTK6 SCG5 TM7SF2 LY6E TCN1 TMEM254 FBP1
AKR1C3 AKR1B1 TMEM175 GPX2 RAP1GAP NME4 LAGE3 LEMD1 F12 HLA-B IL17C COXFA4L3 RHBDD2 ANPEP SNORA12 XIST FXYD3 PTGES SEL1L3 ZFP90 TMEM91 ACKR3 STC1 TLR1 SERPINB4
GSE1 SOX4 CAT BHLHE40 ATP5MK CDC42EP4 ACAA2 MIR100HG FABP4 TMEM134 RERG DEFB1 GABRE UBR5 S100A9 LOC644936 AGR2 SQSTM1 AZGP1 CHST15 ARL6IP5 CLCA2 GLRB RAB40B TMC6
LYPD3 TEAD2 S100A8 TIMP2 BNIP3L POGLUT3 CTSH IGFBP3 SHISA2 PTGS2 CHMP1B GSTK1 ALDH5A1 DBNDD1 RPL28 RRAS CYBRD1 PTOV1 H2AJ NICN1 PIR ZC3H12A ALDH3A1 ATOSA BTG1
CFB BCL3 CYP1A1 GABARAPL1 SLC16A4 PCMTD1 OXR1 LOX SIDT2 ATP6V0E2 NCCRP1 MGST2 GCHFR NAT14 PRSS8 ARID5B GBP2 ARL14 COX7A1 BCKDHA FOSB SAT1 NMB SRGN NIPSNAP1
RNF24 AKR1C2 CYP4X1 TNFRSF21 EPHX2 PGD H1-2 GLS SPRR1A ATP6V1B1 MSRB2 ARHGAP32 FAP SNCAIP TTYH3 PSCA BSPRY GLRX CITED2 CA2 VSIG10L ETFDH EMP3 NINJ1 ALDH3A2
NME3 RGCC BAIAP2L2 TENT5A IFNGR1 FTL PLXDC2 KRT15 WFDC2 ARK2C PDZK1IP1 NQO1 ZNF428 KLK5 CYP24A1 CFD GDF15 METRN TMEM139 ZNF185 OAF ZFPM1 ULK1 GCNT3 PAM
SCARNA9 VCAN CPVL PPIC EPHX1 MLLT11 PKM PFKFB4 DECR2 CDH2 RARRES1 MSRB1 CKLF PITX1 SLC33A2 P3H2 CYP1B1 HIF1A TMEM125 TST RBM47 ANKRD33 NUPR1 KCTD13 FTH1P3
TMEM205 KCNN4 LIMCH1 TMEM187 MVP MAPK3 S100A7 TNFSF9 DENND2D TRAPPC6A TNS3 KRT16P2 NOTCH3 NOX5 SLC35E2B ATP6AP1 CLDN7 LCP1 SPOCK1 TSKU TNC SCPEP1 TMEM45A AKR1B10 ESYT2
GDPD3 VASN CD163L1 SLC67A1 RABAC1 TRIB2 IL6 BLVRB TP53INP1 LCN2 BRI3 PROM2 IRX5 ECH1 CHURC1 SERPINA3 CELSR3 CYP26B1 IDH1 CD14 CRIP1 ERRFI1 ATP6V0D1 ABCC2 IGFBP6
SIX5 SPRR1B H2AC19 CXXC5 WIPI1 HOXA10 OSGIN2 IDH2 KIF13B CNKSR3 MYEOV PON2 RHOB TSPAN31 CXADR ACOX2 SLC9D1 KYNU NUCB1 PDGFC PNLIPRP3 SYNE4 CEACAM1 CALB2 ITM2C
KLHL22 ITGB2 VGF HSBP1 FHIP2B H2BC5 FTH1 CYBA AKR1C4 HOXA5 EPDR1 NRBP2 UBE2D4 CLN3 H2AC18 SHROOM3 CLDN1 MUC1 XDH CTXN1 NUP210 MSLN PCED1B EXT1 MFGE8
QPCT HS6ST2 FUT3 TMEM42 BHLHE41 IMPA2 CRABP2 ECHDC3 LAPTM4B CPA4 DECR1 CST6 NAMPT CREG1 FBXL16 HAGH CA9 ROS1 PXDN AKR1B15 PLPP2
